Organism: Homo sapiens
Source: Enrichr library LINCS L1000 Chem Pert
Set type: genes differentially expressed after treatment with a drug or compound
Resource: https://clue.io/

Up-regulated or higher (36):
ABCA5, ADH5, AK2, ASRGL1, BTF3P11, C2CD5, CASP1, CAT, CDC14B, CDHR1, CLN5, CMAS, CYLD, DLEC1, DNAH9, DYNC2LI1, EDA2R, ENPP1, ERLIN1, GRID2, HLA-DRA, NPEPL1, NR3C1, NRG1, PMS2P3,
PRPF18, RBM15B, REEP4, RPA1, RREB1, RRP8, SLC27A3, SNCA, SOX11, WNT7A, WSB2

Down-regulated or lower (4):
- RECK (reversion inducing cysteine rich protein with kazal motifs)
- BTN3A3 (butyrophilin subfamily 3 member A3)
- KLHL20 (kelch like family member 20)
- WASHC3 (WASH complex subunit 3)

Gene set: CPC007 VCAP 6H-BRD-K83213280-10.0
